Gene list: Zileuton_SW 900
Species: Homo sapiens
Database: Harmonizome dataset Tahoe Therapeutics Tahoe 100M Perturbation Atlas
Description: Zileuton perturbation in SW 900 cell line (Tahoe Therapeutics)
Set type: drug perturbation
Association: gene-drug perturbation associations by differential expression of gene following drug perturbation
Measurement: gene expression by RNA-seq

Increased expression (100):
HIF1A NRIP1 SOS1 SMOX B4GALT5 RUNX2 ARHGEF12 ETNK1 OSMR EXT1 TMEM156 GPCPD1 CD109 DOCK5 PTBP3 OGA GLIS3 HNRNPH1 NRP1 MCTP2 VCL SPRED1 ABCA1 IL6ST PELO
ADD3 SMAD3 CAB39 FBXL5 HS2ST1 SMURF2 GCC2 ITCH BABAM2 FBXO34 RERE MAP3K9 ATP9A FAM3C SEC23A ITGA2 SSH1 UBR5 SIPA1L3 PRELID2 HOMER2 CARD16 CD44 RAB31 ZFHX3
SLC44A1 WDR26 CEP192 ZFAND6 GPC6 MLLT10 LAMA4 TRPM7 HDAC8 AVL9 XPNPEP1 DCAF7 RCOR3 THOC2 PIP4K2A FAM20C STAU2 PDCD6IP TFPI UBE2E1 CNNM2 GPAT3 PHC2 PPP6R3 PPARA
ZNF146 MBD5 SIPA1L1 EXOC4 POLR2B LRP5 FCHSD2 RIC1 MNAT1 MSI2 SP3 SBF2 PLPP3 ZFAND3 ZNF638 TENT2 OTUD7B CREB1 RO60 CAMSAP2 FRY RNF149 PDE8A AKAP10 AMN1

Decreased expression (100):
- FN1 (fibronectin 1)
- HSPA5 (heat shock protein family A (Hsp70) member 5)
- HSP90B1 (heat shock protein 90 beta family member 1)
- GAPDH (glyceraldehyde-3-phosphate dehydrogenase)
- PTGS2 (prostaglandin-endoperoxide synthase 2)
- CXCL8 (C-X-C motif chemokine ligand 8)
- NRG1 (neuregulin 1)
- PTMA (prothymosin alpha)
- SQSTM1 (sequestosome 1)
- HSP90AA1 (heat shock protein 90 alpha family class A member 1)
- CANX (calnexin)
- NPM1 (nucleophosmin 1)
- MT2A (metallothionein 2A)
- ABL2 (ABL proto-oncogene 2, non-receptor tyrosine kinase)
- NAMPT (nicotinamide phosphoribosyltransferase)
- S100A6 (S100 calcium binding protein A6)
- HMGA2 (high mobility group AT-hook 2)
- ATP1B1 (ATPase Na+/K+ transporting subunit beta 1)
- VIM (vimentin)
- HSP90AB1 (heat shock protein 90 alpha family class B member 1)
- LMNA (lamin A/C)
- P4HB (prolyl 4-hydroxylase subunit beta)
- FTH1 (ferritin heavy chain 1)
- HILPDA (hypoxia inducible lipid droplet associated)
- ERRFI1 (ERBB receptor feedback inhibitor 1)
- ASPH (aspartate beta-hydroxylase)
- B2M (beta-2-microglobulin)
- RBPJ (recombination signal binding protein for immunoglobulin kappa J region)
- PABPC1 (poly(A) binding protein cytoplasmic 1)
- ENO1 (enolase 1)
- FTL (ferritin light chain)
- YWHAZ (tyrosine 3-monooxygenase/tryptophan 5-monooxygenase activation protein zeta)
- TMSB10 (thymosin beta 10)
- RACK1 (receptor for activated C kinase 1)
- TMSB4X (thymosin beta 4 X-linked)
- PLIN2 (perilipin 2)
- RPL26 (ribosomal protein L26)
- S100A10 (S100 calcium binding protein A10)
- SPAG9 (sperm associated antigen 9)
- BZW1 (basic leucine zipper and W2 domains 1)
- ATP2B1 (ATPase plasma membrane Ca2+ transporting 1)
- CALR (calreticulin)
- MRPS6 (mitochondrial ribosomal protein S6)
- GFPT1 (glutamine--fructose-6-phosphate transaminase 1)
- PDIA3 (protein disulfide isomerase family A member 3)
- EZR (ezrin)
- ERO1A (endoplasmic reticulum oxidoreductase 1 alpha)
- ITGA1 (integrin subunit alpha 1)
- GBE1 (1,4-alpha-glucan branching enzyme 1)
- SLC5A3 (solute carrier family 5 member 3)
- ARL6IP1 (ARL6 interacting reticulophagy regulator 1)
- H1-0 (H1.0 linker histone)
- TRIO (trio Rho guanine nucleotide exchange factor)
- RPS6 (ribosomal protein S6)
- FOS (Fos proto-oncogene, AP-1 transcription factor subunit)
- RAI14 (retinoic acid induced 14)
- HMGA1 (high mobility group AT-hook 1)
- TRA2A (transformer 2 alpha homolog)
- ARF1 (ARF GTPase 1)
- ZSWIM6 (zinc finger SWIM-type containing 6)
- SERPINE2 (serpin family E member 2)
- APLP2 (amyloid beta precursor like protein 2)
- MAP1B (microtubule associated protein 1B)
- SFTPA2 (surfactant protein A2)
- DSTN (destrin, actin depolymerizing factor)
- IFI27 (interferon alpha inducible protein 27)
- GNAS (GNAS complex locus)
- SYT1 (synaptotagmin 1)
- RPS27 (ribosomal protein S27)
- HLA-B (major histocompatibility complex, class I, B)
- EMP1 (epithelial membrane protein 1)
- STC2 (stanniocalcin 2)
- CALU (calumenin)
- NFKBIZ (NFKB inhibitor zeta)
- RPL37A (ribosomal protein L37a)
- LIMCH1 (LIM and calponin homology domains 1)
- PDIA4 (protein disulfide isomerase family A member 4)
- NUCKS1 (nuclear casein kinase and cyclin dependent kinase substrate 1)
- NOP58 (NOP58 ribonucleoprotein)
- IER3 (immediate early response 3)
- CD55 (CD55 molecule (Cromer blood group))
- JUN (Jun proto-oncogene, AP-1 transcription factor subunit)
- GRB10 (growth factor receptor bound protein 10)
- SPDYA (speedy/RINGO cell cycle regulator family member A)
- ATF3 (activating transcription factor 3)
- MARCKS (myristoylated alanine rich protein kinase C substrate)
- YWHAE (tyrosine 3-monooxygenase/tryptophan 5-monooxygenase activation protein epsilon)
- SEPTIN7 (septin 7)
- APBB2 (amyloid beta precursor protein binding family B member 2)
- PDIA6 (protein disulfide isomerase family A member 6)
- RND3 (Rho family GTPase 3)
- SLC25A37 (solute carrier family 25 member 37)
- MACF1 (microtubule actin crosslinking factor 1)
- SON (SON DNA and RNA binding protein)
- CENPF (centromere protein F)
- HSPD1 (heat shock protein family D (Hsp60) member 1)
- RPLP1 (ribosomal protein lateral stalk subunit P1)
- RPS12 (ribosomal protein S12)
- SLC2A3 (solute carrier family 2 member 3)
- AFF4 (ALF transcription elongation factor 4)
